Organism: Homo sapiens
Source: Harmonizome dataset Carcinogenome Chemical Perturbation Carcinogenicity Signatures
Set type: small molecule perturbation
Association: gene-small molecule perturbation associations by differential expression of gene following small molecule perturbation
Measurement: gene expression by L1000 assay

Increased expression (38):
JADE2 E2F2 STIMATE HERC6 KCNK1 STK10 CHN1 TIAM1 GSTZ1 LCN2 PRKCH ATP11B CCNF NFATC4 CREB1 GPATCH8 GPER1 FZD7 RNF167 MAPKAPK5 SPRY4 PPP2R2D VPS39 TANC2 SETD5
CDK3 TACO1 ZNF282 NDUFB7 TCF21 USP13 EDN1 LYRM2 UBQLN2 ADH5 PHKA1 GJB1 GAMT

Decreased expression (35):
- LDHD (lactate dehydrogenase D)
- PCNA (proliferating cell nuclear antigen)
- KDM3A (lysine demethylase 3A)
- LAP3 (leucine aminopeptidase 3)
- C2CD5 (C2 calcium dependent domain containing 5)
- PPP2R3C (protein phosphatase 2 regulatory subunit B''gamma)
- MRPS2 (mitochondrial ribosomal protein S2)
- CDC20 (cell division cycle 20)
- THAP11 (THAP domain containing 11)
- ST6GALNAC2 (ST6 N-acetylgalactosaminide alpha-2,6-sialyltransferase 2)
- TUBB6 (tubulin beta 6 class V)
- CCDC86 (coiled-coil domain containing 86)
- TLCD3A (TLC domain containing 3A)
- ITFG1 (integrin alpha FG-GAP repeat containing 1)
- FABP5 (fatty acid binding protein 5)
- TM9SF3 (transmembrane 9 superfamily member 3)
- WASHC4 (WASH complex subunit 4)
- USP6NL (USP6 N-terminal like)
- GNAS (GNAS complex locus)
- ADI1 (acireductone dioxygenase 1)
- DERA (deoxyribose-phosphate aldolase)
- PRPF4 (pre-mRNA splicing tri-snRNP complex factor PRPF4)
- TARBP1 (tRNA guanosine 2 -O-methyltransferase TARBP1)
- ITGB1BP1 (integrin subunit beta 1 binding protein 1)
- FBXO7 (F-box protein 7)
- MAP4K4 (mitogen-activated protein kinase kinase kinase kinase 4)
- NRIP3 (nuclear receptor interacting protein 3)
- GCNT1 (glucosaminyl (N-acetyl) transferase 1)
- LRRC40 (leucine rich repeat containing 40)
- FOS (Fos proto-oncogene, AP-1 transcription factor subunit)
- TOR4A (torsin family 4 member A)
- PRPF19 (pre-mRNA processing factor 19)
- KCTD9 (potassium channel tetramerization domain containing 9)
- CPNE3 (copine 3)
- MKKS (MKKS centrosomal shuttling protein)

Set: CRCGN011_HEPG2_24H:F13
xylene mixture (60% m-xylene, 9% o-xylene, 14% p-xylene, 17% ethylbenzene) 38.8 um perturbation at 24 h in HEPG2 (Carcinogenome)
